Set: Folic acid_NCI-H23
Species: Homo sapiens
Database: Harmonizome dataset Tahoe Therapeutics Tahoe 100M Perturbation Atlas
Description: Folic acid perturbation in NCI-H23 cell line (Tahoe Therapeutics)
Set type: drug perturbation
Association: gene-drug perturbation associations by differential expression of gene following drug perturbation
Measurement: gene expression by RNA-seq

Increased expression (100):
AKAP12, ITPR2, GRAMD1B, THSD4, MCL1, IMMP2L, PDE4D, PDE10A, OSMR, DOCK5, TANC2, ERRFI1, FMNL2, AFF3, IGF1R, SEMA3C, RIMS2, ERC1, EXOC4, KPNA4, PITPNC1, MTHFD1L, CSGALNACT1, PRKCE, ATP11A,
EIF4G3, YAP1, RAD51B, EXT1, WWOX, SLC2A3, HIVEP2, VMP1, GBE1, HMGA2, PDLIM5, SMURF2, ASAP1, MDGA2, AGAP1, PTK2, HERC4, CDK17, EML4, ITGA2, PHLDB2, YBX3, POTEF, KCNMA1, RABGAP1L,
ITGB1, MACF1, PRELID2, FNDC3B, PRH1, PYGL, VCL, ATXN1, RERE, CCNL1, SLC4A7, SUPT3H, NHS, WWTR1, ELL2, CACNA2D1, VPS13B, MYH9, USP34, ANO6, SVIL, DDAH1, PMEPA1, LATS2, ZSWIM6,
RICTOR, BASP1, CMIP, TAS2R14, SPIDR, LPP, TRIP12, SHANK2, CUX1, NF1, SYNE2, CDCP1, SMYD3, NLGN1, ACTR3, RYR3, JMJD1C, RNF213, SIPA1L1, EPAS1, TTC28, ITSN1, AKT3, DNAH14, ARID1B

Decreased expression (100):
GAPDH, HSPA5, HSP90B1, VIM, PTMA, HSP90AB1, TFPI2, RPS8, TMSB10, PABPC1, RPL12, RPL26, TPT1, NAP1L1, RPL35A, RPL23, RPL37A, RPLP1, RPS3, RPL37, MYL12B, HSPD1, CALM2, RPS21, RPL34,
EIF1, RPLP0, RPL19, CANX, RPS27A, RPS27, KDM3A, GOLGA4, TOP2A, RPS19, RACK1, YWHAB, GFPT1, RPS24, RPL11, SRP72, TPI1, MYL12A, RPL31, LMAN1, RPS15, TAX1BP1, FTL, HSP90AA1, VDAC1,
RPS6, RPL32, RPS4X, RPS29, RPL38, GARS1, ZFR, PDIA4, ACTR2, RPL5, RPLP2, RPL8, RPS12, KPNB1, ARL6IP1, MT2A, PGK1, ACTG1, NUCKS1, KTN1, CAVIN1, RPL9, CCT4, WSB1, NPM1,
NACA, RAD21, RSL1D1, UBB, RPS25, PREPL, GNAS, LOC112694756, YBX1, RPL17-C18orf32, RPL36, COPB2, PHIP, RAB1A, LDHB, RPL35, SSB, DEK, KIF5B, LDHA, SEPTIN7, RPL13A, CSDE1, BZW1, MORF4L2
